Organism: Homo sapiens
Source: Harmonizome dataset CM4AI KOLF21J CRISPRi Gene Perturbation Atlas
Set type: gene perturbation
Association: gene-gene perturbation associations by differential expression of gene A following perturbation of gene B
Measurement: gene expression by RNA-seq

Increased expression (206):
CSNK2A3, TRIM60, CCDC27, HDC, PRSS21, COL7A1, SCGN, MS4A4A, SPINK6, PRSS54, DNAJC22, WBP2NL, WT1, CHRNB3, ASMT, ADAT3, IL18R1, MYL3, MTMR11, YPEL4, SPEF1, LORICRIN, MEIS2, CPLANE2, TENT5D,
LRRC56, XCL2, NFAM1, MAJIN, H4C16, PTGFR, PGBDF, RIMBP2, GARIN6, UPB1, TOMM20L, RPEL1, SSTR1, PON1, NXPH3, ADAMTSL5, F7, LOC114841035, ETV7, NOTCH2NLB, TAS2R19, TSPAN1, TMEM121, LOC124903372, DLL4,
CCDC38, MS4A6E, FABP12, RLN3, KCNE2, KHDC3L, ZNF556, PCDH8, GUCY2D, GIMAP7, DUSP29, NKX2-4, FRG2C, TFPI, FMOD, CATSPER4, CCDC92, IL5, PRRT4, GJD2, BDKRB2, VCX3B, FGFBP1, LOC128125816, ARMC12,
GPR83, COX8C, FCMR, MLLT3, ACOT4, CCR8, CALHM5, SLC5A7, ABCC2, RNF17, MYOCOS, TMPRSS11D, TMEM212, WEE2, P2RY6, FAM153A, FPR3, PVRIG, LOC390937, OR2A1, RS1, ALX3, SRPK3, LRRC46, TAS2R50,
PKDREJ, NPHS2, CGB7, DRD5, CCL15, ISL1, HOPX, TIGD3, CTAGE4, GLYATL3, CCL25, RSAD2, ZNF703, OR56A3, HCRT, FATE1, CRYBB3, ZCCHC12, ZFP92, KLK6, PLCD4, MYADML2, FAIM2, CASQ2, CASQ1,
GAS2L2, CNR2, ITGAL, SLC38A8, OTOP2, FSHR, KCNV1, TF, AMN, TPPP3, DMRT2, ZNF512, DLX3, KCNK9, PCDHGA3, AQP10, SPACA3, CYP2C19, OR11G2, NNMT, BTBD16, LYZL4, NR2F1, HTR4, LHB,
TMEM213, PRCD, RBP4, VPREB3, PITX1, PCDHGA11, FXYD2, PRDM1, SPAG6, KCNC2, CMTM5, PRSS55, SLC10A4, DIO3, BATF2, TBC1D26, MAGEA9B, LST1, SP100, CCDC87, ART1, CLEC2L, GDF5, QARS1, S100A2,
RPRD2, PWP2, EIF2B3, FAM167B, SEC24B, TSTD2, RFXAP, PKD2L2, SLC25A53, KCNA2, CUL4A, ENG, SPN, ALDH3B1, CYFIP1, LLGL2, CMTR2, H2BW1, ABCA10, S1PR5, ALDH5A1, ANKRD18B, CADPS2, THOC2, TGFB2,
ZNF30, TCOF1, ST8SIA6, METRN, CDC16, YIPF4

Decreased expression (91):
SEZ6L, PADI2, CD101, ZNF723, PKLR, GPR52, DNAH1, JUNB, MSX1, MAPK8IP2, UPK3A, CDKN2A, OVOL1, PLEK2, FAM43B, SCRG1, CACNA1F, HRH3, BHLHE40, DDX43, VCX, ITIH4, ZNF804B, TMEM151A, RASA4B,
FCER1G, MRAP, LMNTD1, MISP3, ABCB1, GLYATL1B, MXRA5, IFI35, HLA-DMB, GBX2, FBXO15, FRK, SULT2A1, EDN1, DYDC1, MAMDC4, RFX4, MAP3K13, LMO4, C15orf40, CEACAM19, DVL1, FN3KRP, SNAP23, GDPD2,
SNRPA, RGN, VPS9D1, VHL, FKBP14, BEX2, IAPP, LYSMD2, ARHGAP30, C19orf85, CIB2, PRICKLE3, HSD17B8, TAF2, CSNK1G3, MAOA, FBXO44, GHRHR, LSG1, AHCYL2, NARS2, DENND1A, CCR10, CHODL, CALHM6,
ARHGEF19, MMS22L, FLOT2, CLASP1, PLPP2, DDX18, GRWD1, ZC2HC1A, E2F3, USHBP1, UBE2B, ANKRD33B, NAA80, GADD45A, SMNDC1, UBE2W

Set: CELF3
CUGBP, Elav-like family member 3. Members of the CELF/BRUNOL protein family contain two N-terminal RNA recognition motif (RRM) domains, one C-terminal RRM domain, and a divergent segment of 160-230 aa between the second and third RRM domains. Members of this protein family regulate pre-mRNA alternative splicing and may also be involved in mRNA editing, and translation. Multiple alternatively spliced transcript variants encoding different isoforms have been identified in this gene. [provided by RefSeq, Feb 2010] (NCBI Entrez Gene Database, 11189)
